Perturbed factor: Foxp3 (DataSet_11_305)
Organism: Mus musculus
Source: KnockTF
Method: differential expression after knockdown or knockout of a transcription factor or cofactor; direction is not given

Most changed genes, in the source's order (500):
Mmp9, Gm7444, Fam131c, Muc15, S100a2, Cttnbp2, Zar1, Rab9b, Magix, S1pr5, Tacr2, Shank3, Wfdc3, Speer2, Tnr, 2010310C07Rik, 9130019P16Rik, Plvap, Pxdn, Six3os1, Daam2, Calb2, Thbs4, Samd12, Pnliprp2,
Hoxd13, Scnn1b, Fcrlb, Slc4a10, Kcnip3, Sprr2g, Cimip2b, Hoxa2, Uroc1, Drd4, Slc35f1, Hspb9, Edn1, Mcidas, Esm1, Mir692-1, Best1, Gm9159, Htr6, Sdsl, Gm5148, Crb2, Irs3, Plekhg6, Jakmip3,
Chad, B4galnt2, Hoxb5, 4930447C04Rik, Gal3st3, Slc22a8, Fhl1, B3galt1, Bmper, Gabrb2, Gabra1, Phlda2, En2, Snord23, Npc1l1, Wnt9b, 1700001J11Rik, Fam227b, Lin28a, Hbb-y, Gm2027, Rasl10a, Lcn12, Esrp1, Wdr86,
Fgfbp1, Ube2q2l, Gm10046, Ascl2, Mir1968, Cplx3, Hbq1b, Esrrb, Dusp13, Ciita, P2ry4, Nxf3, 9530051G07Rik, Nhs, Cxcl5, Tlr13, Cel, Myo16, Prss38, Sez6, Usp13, Mogat2, Trim30e-ps1, Trim17, 6030468B19Rik,
A930003A15Rik, F830016B08Rik, Gpr137c, Ren1, Tex35, Patl2, Duoxa2, Duox1, Gtsf1l, Spmip6, L1td1, Mfap2, Lhfpl3, AI839979, Spata18, Hrk, Gnb3, Nek5, Hsd11b2, Bcl2l10, 4930467K11Rik, Phyhipl, Mir677, Vtn, Pcdh8,
Cthrc1, Pram1, Gm10190, Prr16, St8sia5, Ms4a1, Ms4a7, 2610016A17Rik, Nkx2-3, Calhm1, B230119M05Rik, Il19, Itga1, Smc1b, Plekhs1, Glt8d2, Myrfl, Gm14151, Slc25a31, Clec4e, Ces2e, Spsb4, Bean1, Abca4, Cdcp2,
Vmn2r25, Acan, Mc1r, Zfa-ps, Pln, Ltc4s, Fat2, Ccdc169, Paqr6, 2410012E07Rik, Lrrc63, Pcdhga3, Ark2c, Lonrf2, Kcnh1, Myo18b, Hhatl, Vmo1, Slc4a1, Tex22, Dcdc2a, Mc5r, Tal1, Gsc2, Ppp1r42,
Aox4, Kcnk2, Meig1, Tgm5, Thbd, 1700061I17Rik, Ank2, Grin3a, Steap2, Sema3c, Kdr, Cldn3, Kcnd2, Cd8a, Mansc4, Ceacam-ps1, Psg17, Slc28a1, Cd209c, Ca5a, Mir1946b, Bsx, Htr3b, Prtg, Rgs17,
Edar, 2610028H24Rik, Gm20110, Aloxe3, 4930502E09Rik, Rprml, St6galnac1, Eci3, Fbp1, Isl1, Rarb, Fbxo16, Dach1, Klhdc7b, Krt7, Gp1bb, Cfb, Tdrd6, Ptcra, Pcdhga6, Pde6a, Mapk4, Aldh1a1, Ccnb3, Smim9,
Nrip2, Obscn, Rasgef1c, Fras1, Ebf4, Rag1, Olig3, Grik2, 1700007J10Rik, Pla2g5, Nwd1, Gm20139, Dbx2, Stk33, Gpc3, Sp5, Prok1, Arhgap8, Amer3, Mir26b, Syt2, Sardh, Hoxd11, F2, Rspo4,
Gm20755, Bglap, Ifna4, Fndc5, Msx1, Tbx3, Klk1b26, Fut1, Ascl3, Gm10584, Ppp1r14c, Fgf22, Matn3, 2610307P16Rik, Gm10373, Ly6c2, Scube1, Tbx1, Aox3, Nmur1, Arhgef26, Orm1, Mir30c-1, Rspo1, Ceacam3,
Ush1c, 1700003G18Rik, Fxyd2, Plscr1l1, 1700020G17Rik, Leap2, Hoxb7, Plekhd1, A930017M01Rik, Slc2a13, Krt1, Aldh3b2, Pramel3d, Tspy-ps, Gdap1l1, Gjd3, Ccdc13, Mirg, Htr1b, Epha7, Galnt16, Gm5458, Hoxc6, Slc23a1, Foxp3,
Dll4, Slc24a3, Gm4349, Clca2, Ermap, Nat8l, Best2, Smpd3, Gramd2a, Thsd4, Abca8b, Irx2, Dmgdh, Rbm42, Stra8, Prickle2, Il10, Glrp1, Gm3716, Bfsp2, Smyd1, Xrra1, Sh2d1b1, Gjc2, Gpr156,
4931403E22Rik, Nxpe4, Rgs7bp, Sox8, Apol7b, Gm16938, Cygb, Styxl1, Slc24a5, Osbp2, Htr7, Klk14, BC018473, Aox1, Gbx2, Pkp1, Rgs13, Ankrd45, Spata17, Itga8, Mrc1, Lcn6, Pamr1, 1700125G22Rik, Gm7977,
Fcrl5, Cym, Aknad1, Gabrr1, Dok7, 1700112J05Rik, Moxd2, Tas2r135, Abcc9, Speer9-ps1, Etv2, Fxyd7, Slc7a10, Cib3, Irx3, Spmip8, Cbfa2t3, Hepacam, Vsig2, Islr, 4930461G14Rik, Col6a4, Prss44, Dclk3, Klhl40,
Gm20125, Il22, Tmt1b, Sec14l4, Rnf112, Odf4, Gltpd2, Nlrp1b, Wfdc18, Cd300lf, Adam6b, Akr1c21, Gpr141, Agtr1a, Nxnl2, Slc34a1, Ube2ql1, Ankdd1b, Rnase1, Pebp4, 1700084J12Rik, Tspyl5, Baalc, Ppara, 4930578M01Rik,
Tekt5, 2310015D24Rik, Pacrg, Plin5, Cntnap5c, A830052D11Rik, Mir101b, Mir1950, Glod5, Gm7073, Fmr1nb, Xlr5a, Frmpd3, 5430402O13Rik, Ifng, Nr3c2, Tcf7l2, St6galnac2, Gm5643, Chdh, Trank1, Mafb, Smtnl1, Neurog2, Cldn23,
Arhgef15, Gja4, Aldh1a3, Angpt1, Ifi204, 1700003F12Rik, G6pd2, Cnga4, Trim72, Dpep3, Gtsf1, Sctr, Actl10, Kcnq2, Adam30, Pou3f1, Wnt4, Afm, Hepacam2, Klf14, Klk1b11, Chrna7, Rtbdn, 1700018B08Rik, Phxr4,
1600029O15Rik, Moxd1, Nodal, Tmprss9, Otogl, Sparc, Gp1ba, Ube2frt, Sertad4b, Serpina3i, 1700016G22Rik, Mir3074-1, Edil3, Rnase6, A4galt, Hoxc5, Ppp1r1a, Tcp10b, Mir877, Ptprm, Chsy3, Onecut2, Ovol1, Flrt1, Acta2,
Klhl13, Csl, Fgf16, Prex2, Elavl4, Alb, Rho, Caly, Hydin, Cacng4, Tm4sf19, Zfp36l3, Mir421, Pir, Rasl10b, Mslnl, 2900009J06Rik, Tmsb15l, F5, Draxin, Atp2c2, B4galt6, 2810459M11Rik, Ror1, Gucy2c
